Gene set: CRCGN015_HEPG2_48H:L21
Species: Homo sapiens
Database: Harmonizome dataset Carcinogenome Chemical Perturbation Carcinogenicity Signatures
Description: 3,3'-dichlorobenzidine 10.75 um perturbation at 48 h in HEPG2 (Carcinogenome)
Set type: small molecule perturbation
Association: gene-small molecule perturbation associations by differential expression of gene following small molecule perturbation
Measurement: gene expression by L1000 assay

Increased expression (119):
CDPF1 TRIB1 IL4R FOSL1 IER3 EGR1 BLCAP FHL2 CLPX INPP1 DNAJB2 TIGAR TUBB6 MAPK13 TLR4 DUSP6 SERPINE1 PHC2 H2BC21 ANO10 EPHA2 TERF2IP DNMT3A POLD4 RAP1GAP2
ZMAT3 SQSTM1 SMIM44 AEN MINDY1 PHLDA3 DDB2 SOX4 RALGDS CHIC2 JPT1 MDM2 CEMIP2 LRP10 ATG4A SGCB LOC102724023 ZNF562 BTG2 DSG2 MKNK2 RALB PMAIP1 REXO2 FASN
CTSL PLSCR3 ARHGEF5 PPP2R5E IGF2R MACF1 COQ10B TOR1B ABHD5 TRIAP1 LIF FAM222B P4HA2 GAREM1 RPS6KA1 MX2 TP53I3 TNFRSF21 SLC35F2 LSG1 IL6 MBNL2 CSRNP2 MMP24-AS1-EDEM2 NOTCH1
STX3 UFM1 VPS37B ISG20 YTHDF1 SLC20A1 TXNRD1 ABCC5 HTATIP2 BECN1 ITGA6 RMC1 TRIM8 CLDN4 KIF3B FDXR NXPE3 DHRS7 TUT7 COLGALT2 RNF103 SETBP1 PLOD3 NCOA1 IL32
COL17A1 ATF5 MZB1 TNFRSF10C CPM KLF7 POU2AF1 HSPBAP1 ELL2 GADD45A CDA INPP5D LRRFIP1 TNFRSF1A KLF3 PMP22 AIM2 TMEM140 LONRF3

Decreased expression (166):
FDFT1 HADH HMGCR ADI1 PECR APOH APOA2 HMGCS1 SOAT2 CDC20 MRPL12 MPC2 LSM6 ISOC1 STMN1 MCM3 CETN3 RPS4Y1 MSMO1 RPA3 CCNA2 ALDOC ADH5 PTOV1 PGM1
AURKB PSRC1 MCM5 ELP4 PYCR1 SPC25 NDUFB6 HMGA2 RSU1 MVD SRP9 BIRC5 TM9SF3 OIP5 NEIL3 SLC37A4 SQLE PLK1 CDT1 PPA2 AGL PNKP DHCR7 PCYT2 APOM
IDI1 TEDC2 KIFC1 OSGEPL1 SCARA3 DMAC2L RNASE4 ARL6IP4 GINS1 MTREX DUT PPIH SLC29A2 PEX11A TM7SF2 SLC25A1 PAF1 NUDT1 NIPSNAP1 FADS2 DECR1 PDSS1 FAIM FN3KRP PCBD1
NCAPD3 TIMM17B MAD2L1 MCMBP GCAT GYG2 RAB4A SREBF2 MATCAP2 DHFR CPB2 ZNF83 LBR NDUFC1 MSH5 PSME1 MAGED1 ITGB3BP B4GAT1 MOCS2 UQCRC1 GPAA1 VEGFB IGFBP2 DCK
RIDA GCDH GPS1 POLA2 MRPL16 GJB1 IDH2 NSDHL TRMT5 EHHADH HDAC3 TMA16 EXO1 MTG1 HMGB2 COPS4 HIKESHI CCNB2 SLC5A6 NUDT2 RFC2 AAAS GRHPR HMMR MAT1A
TTK HACL2 NCKIPSD GDPD5 HEY2 HSD3B1 CDC45 MAGOHB AIFM1 GALT CETN2 PSMG1 PRR3 ANAPC15 CD207 SERPINF2 ATP5PF DDX50 DNPH1 TEX30 PDXDC1 COQ3 KIF20A KDELR2 NME4
PHKB SNRPA SNX5 CD5L APEH ADISSP CDC25C SMARCB1 CARHSP1 ZBTB5 NDUFS4 PHGDH SLC17A2 PYDC1 KIF11 GATB
